# CPC006 CL34 6H-b675700.cdx-0.04

Organism: Homo sapiens
Source: Enrichr library LINCS L1000 Chem Pert
Set type: genes differentially expressed after treatment with a drug or compound
Resource: https://clue.io/

Up-regulated or higher (117):
AASS, ABHD2, ACSBG1, ADCY2, ADCYAP1, ADH5, AGPAT5, AKAP13, AKAP8L, AKAP9, AKT3, ALDOB, ANKRD12, ANXA2P1, AP2S1, APLNR, ARHGAP25, ARID4B, ASB4, ASPN, ASRGL1, ATIC, ATP6V0A1, BAP1, BCAT2,
BCL6, BOP1, BSPRY, C11ORF48, C5, CALM1, CALM3, CAPRIN1, CBLL1, CCKBR, CCL25, CCND3, CCR9, CD33, CD4, CD81, CDHR1, CENPN, CENPS, CEP76, CFH, CHD8, CLN3, CNOT7, CNTN1,
COCH, COPS8, COPZ2, CTF1, DGCR11, DICER1, DSN1, DTL, DUSP14, EP300, EPOR, ERLIN1, ETF1, EZH1, GABBR2, GNG5, GRID2, HNF4A, HNF4G, HOMER2, HSP90B1, HSPH1, IFNA2, IL22RA1, INHBE,
INO80B, JPT2, KLF9, KNL1, LOXL1, LSM14A, MAIP1, MARS1, MELK, MOG, MPC2, MTCL1, NREP, NRG1, NTRK2, OGG1, OR10J1, OSBPL7, P2RY13, PCCB, PHGDH, PKP3, POLD4, POLG2, PSIP1,
PTK2B, RBM15B, REEP5, RITA1, SH3BP5, SLC27A3, SNCA, SPACA9, STX1A, SYNGR3, TBC1D1, TCERG1, TM4SF1, TMEM258, TMEM267, UBQLN2, ZNF586

Down-regulated or lower (70):
- ABCF3 (ATP binding cassette subfamily F member 3)
- ADK (adenosine kinase)
- AK2 (adenylate kinase 2)
- AKR1C1 (aldo-keto reductase family 1 member C1)
- ALDH9A1 (aldehyde dehydrogenase 9 family member A1)
- ALDOA (aldolase, fructose-bisphosphate A)
- ALMS1 (ALMS1 centrosome and basal body associated protein)
- APPBP2 (amyloid beta precursor protein binding protein 2)
- ARHGAP35 (Rho GTPase activating protein 35)
- ARID3B (AT-rich interaction domain 3B)
- ARL6IP4 (ARF like GTPase 6 interacting protein 4)
- ARMH3 (armadillo like helical domain containing 3)
- ARPP19 (cAMP regulated phosphoprotein 19)
- ATP5PO (ATP synthase peripheral stalk subunit OSCP)
- B4GALT7 (beta-1,4-galactosyltransferase 7)
- BLM (BLM RecQ like helicase)
- BPESC1 (blepharophimosis, epicanthus inversus and ptosis candidate 1)
- CA4 (carbonic anhydrase 4)
- CD164 (CD164 molecule)
- CDC5L (cell division cycle 5 like)
- CDK16 (cyclin dependent kinase 16)
- CHIC2 (cysteine rich hydrophobic domain 2)
- CLEC1B (C-type lectin domain family 1 member B)
- COPB2 (coat protein complex I subunit beta 2)
- CPNE6 (copine 6)
- CPOX (coproporphyrinogen oxidase)
- CRIM1 (cysteine rich transmembrane BMP regulator 1)
- CTSD (cathepsin D)
- CTTN (cortactin)
- CYP2E1 (cytochrome P450 family 2 subfamily E member 1)
- CYP3A43 (cytochrome P450 family 3 subfamily A member 43)
- CYP4F11 (cytochrome P450 family 4 subfamily F member 11)
- DPT (dermatopontin)
- EFCAB11 (EF-hand calcium binding domain 11)
- EIF1 (eukaryotic translation initiation factor 1)
- ENOPH1 (enolase-phosphatase 1)
- EPAS1 (endothelial PAS domain protein 1)
- EVA1B (eva-1 homolog B)
- FASTKD5 (FASTK mitochondrial RNA regulator 5)
- FMO2 (flavin containing dimethylaniline monoxygenase 2)
- FOXG1 (forkhead box G1)
- GRIA3 (glutamate ionotropic receptor AMPA type subunit 3)
- HDAC6 (histone deacetylase 6)
- HLA-DRA (major histocompatibility complex, class II, DR alpha)
- HS6ST1 (heparan sulfate 6-O-sulfotransferase 1)
- HTR3A (5-hydroxytryptamine receptor 3A)
- IQGAP1 (IQ motif containing GTPase activating protein 1)
- ITGA8 (integrin subunit alpha 8)
- LHFPL6 (LHFPL tetraspan subfamily member 6)
- LPGAT1 (lysophosphatidylglycerol acyltransferase 1)
- MAPKAPK2 (MAPK activated protein kinase 2)
- NR2E3 (nuclear receptor subfamily 2 group E member 3)
- NR3C1 (nuclear receptor subfamily 3 group C member 1)
- NR3C2 (nuclear receptor subfamily 3 group C member 2)
- PSMD10 (proteasome 26S subunit, non-ATPase 10)
- RFX5 (regulatory factor X5)
- SMNDC1 (survival motor neuron domain containing 1)
- TARBP1 (tRNA guanosine 2 -O-methyltransferase TARBP1)
- TDRD3 (tudor domain containing 3)
- TP53BP2 (tumor protein p53 binding protein 2)
- TSPAN4 (tetraspanin 4)
- UTP25 (UTP25 small subunit processome component)
- WNT6 (Wnt family member 6)
- WSB2 (WD repeat and SOCS box containing 2)
- ZNF783 (zinc finger protein 783)
- ZNF821 (zinc finger protein 821)
- ZNF83 (zinc finger protein 83)
- ZNF862 (zinc finger protein 862)
- ZNHIT2 (zinc finger HIT-type containing 2)
- ZNHIT6 (zinc finger HIT-type containing 6)
